Organism: Homo sapiens
Source: Enrichr library LINCS L1000 Chem Pert
Set type: genes differentially expressed after treatment with a drug or compound
Resource: https://clue.io/

Up-regulated or higher (44):
ADGRE5, ADH5, ANP32A, APBB2, ASRGL1, BATF, C5, CACYBP, CDHR1, CLPX, CNOT6, CREB1, CREM, CROCC, DSG2, DTL, EAF2, EDEM1, EHD3, EP300, EP400, ERLIN1, FBXL12, GZMA, HEMK1,
IRS4, ITGB5, LOXL1, MNAT1, NALF2, NUP62, OXA1L, PKP3, PPID, PRKAG2, PTK2B, RBM15B, RHOV, SMC1A, SMNDC1, SYK, SYNGR3, TLCD3A, VAPB

Down-regulated or lower (31):
- ADRB2 (adrenoceptor beta 2)
- ANK2 (ankyrin 2)
- ATP8B2 (ATPase phospholipid transporting 8B2)
- CACNA1I (calcium voltage-gated channel subunit alpha1 I)
- CHMP7 (charged multivesicular body protein 7)
- COPB2 (coat protein complex I subunit beta 2)
- COX7C (cytochrome c oxidase subunit 7C)
- CPA2 (carboxypeptidase A2)
- CTTN (cortactin)
- DECR2 (2,4-dienoyl-CoA reductase 2)
- DFFB (DNA fragmentation factor subunit beta)
- ERAL1 (Era like 12S mitochondrial rRNA chaperone 1)
- GABRR2 (gamma-aminobutyric acid type A receptor subunit rho2)
- GNAT1 (G protein subunit alpha transducin 1)
- GPRASP3 (G protein-coupled receptor associated sorting protein family member 3)
- KLC2 (kinesin light chain 2)
- KRT31 (keratin 31)
- LRRC15 (leucine rich repeat containing 15)
- OXCT1 (3-oxoacid CoA-transferase 1)
- PDE4DIP (phosphodiesterase 4D interacting protein)
- PFKL (phosphofructokinase, liver type)
- PPAT (phosphoribosyl pyrophosphate amidotransferase)
- RELB (RELB proto-oncogene, NF-kB subunit)
- SMAD3 (SMAD family member 3)
- TEAD3 (TEA domain transcription factor 3)
- ZNF783 (zinc finger protein 783)
- ZNF821 (zinc finger protein 821)
- ZNF83 (zinc finger protein 83)
- ZNF862 (zinc finger protein 862)
- ZNHIT2 (zinc finger HIT-type containing 2)
- ZNHIT6 (zinc finger HIT-type containing 6)

Set: CPC016 HEPG2 6H-nnc 55-0396 dihydrochloride-10.0
